# CRCGN013_HEPG2_24H:A20

Organism: Homo sapiens
Source: Harmonizome dataset Carcinogenome Chemical Perturbation Carcinogenicity Signatures
Set type: small molecule perturbation
Association: gene-small molecule perturbation associations by differential expression of gene following small molecule perturbation
Measurement: gene expression by L1000 assay

phenformin 19.9 um perturbation at 24 h in HEPG2 (Carcinogenome)

Increased expression (30):
- NUDT9 (nudix hydrolase 9)
- CDC45 (cell division cycle 45)
- SOCS2 (suppressor of cytokine signaling 2)
- MAP7 (microtubule associated protein 7)
- TIAM1 (TIAM Rac1 associated GEF 1)
- ADGRE5 (adhesion G protein-coupled receptor E5)
- CIAO3 (cytosolic iron-sulfur assembly component 3)
- LCN2 (lipocalin 2)
- SYNE2 (spectrin repeat containing nuclear envelope protein 2)
- CBR3 (carbonyl reductase 3)
- ADAT1 (adenosine deaminase tRNA specific 1)
- CHAC1 (ChaC glutathione specific gamma-glutamylcyclotransferase 1)
- INPP1 (inositol polyphosphate-1-phosphatase)
- SSBP2 (single stranded DNA binding protein 2)
- UBQLN2 (ubiquilin 2)
- CCNF (cyclin F)
- HERC6 (HECT and RLD domain containing E3 ubiquitin protein ligase family member 6)
- SKIC2 (SKI2 subunit of superkiller complex)
- MVP (major vault protein)
- SRC (SRC proto-oncogene, non-receptor tyrosine kinase)
- CNPY3 (canopy FGF signaling regulator 3)
- GLRX (glutaredoxin)
- PTK2 (protein tyrosine kinase 2)
- CDPF1 (cysteine rich DPF motif domain containing 1)
- STX1A (syntaxin 1A)
- CHGB (chromogranin B)
- TXNL4B (thioredoxin like 4B)
- GAA (alpha glucosidase)
- CEBPZ (CCAAT enhancer binding protein zeta)
- WARS1 (tryptophanyl-tRNA synthetase 1)

Decreased expression (36):
IARS2, ADI1, PCNA, TARBP1, KDM3A, GOLT1B, LDHD, PKIG, CD320, NFKBIA, DNAJA3, MAP4K4, LSM6, NRIP1, AURKB, ST6GALNAC2, BNIP3L, CASP7, HERPUD1, PEG10, UBE2C, MELK, MAPK13, YME1L1, STMN1,
PSRC1, CCNA2, CASP3, ABCG4, LBR, HMGCR, DTL, BUB1B, RNF167, BNIP3, AZGP1
